# BD-1063

Organism: Homo sapiens
Source: Enrichr library LINCS L1000 Chem Pert Consensus Sigs
Set type: genes differentially expressed after treatment with a drug or compound
Resource: https://maayanlab.cloud/sigcom-lincs/#/Download

Up-regulated or higher (244):
ABCB6, ACACA, ACKR3, ACLY, ACTG2, ADGRA3, ADM, AFF1, AFP, AK1, AKAP7, ALDH1A1, ALDH1A2, ALOX5AP, ANKRD10, AR, ARHGAP17, ARHGEF4, ASPH, ASRGL1, ATF5, ATP1B3, ATP2A2, ATP2C1, AXL,
BCR, BMI1, BMP4, C1R, C1S, CADM1, CADPS2, CALD1, CAP2, CAPRIN1, CASD1, CASP2, CBX5, CCL4, CCL8, CCN2, CD14, CD200, CD83, CD9, CDC20, CEACAM6, CELSR1, CFB, CHI3L1,
CHN1, CHPT1, CNN1, CNN3, COL1A2, COL4A5, COL5A1, COL5A2, COL6A3, COLEC12, CP, CRELD2, CRISP3, CS, CSGALNACT1, CTSZ, CXCL9, CYBB, DBI, DCUN1D4, DHCR24, DLD, DLX5, DNMBP, DRC9,
EIF2S3, ELOVL5, ELP1, ENAH, ENO2, EP400, EYA2, FABP5, FADS1, FAM171A1, FBLN1, FBXW2, FCER1G, FERMT2, FGL2, FLNA, FOXN3, GAS1, GBP1, GLUL, GNAQ, GOLGA8A, GPATCH8, GPD1L, GPNMB,
GSAP, GUCY1A1, GZMA, GZMB, HACD1, HACD2, HIPK1, HLA-B, HLTF, HNMT, HNRNPA0, HNRNPL, IDH1, IDO1, IFITM2, IFITM3, IFNG, IGFBP5, IGSF3, IL1RN, IRS2, ITGAM, ITPRID2, KDM5D, KIF20A,
LDHA, LGR5, LIMCH1, LMNB1, LOX, LRIG1, LTF, MAFB, MAP2K6, MCM6, MCOLN1, MEIS1, MFF, MMP12, MNDA, MSL1, MSX1, MTCL1, MTMR1, MYH10, MYOC, NDRG4, NDUFV2, NEO1, NFIL3,
NOP56, NPEPPS, NPIPA1, NPY, NR4A2, NRN1, NTS, NUPR1, NUTF2, OXA1L, PACSIN3, PALMD, PAPSS1, PCNA, PCOLCE, PDIA3, PDPK1, PDZRN3, PGGHG, PI3, PILRB, PITPNA, PKD2, PLCG1, PLEKHA5,
PLK2, PLOD2, PMP22, PPL, PPM1H, PPOX, PPP2R5A, PPP2R5E, PROM1, PRPF8, PRSS21, PRUNE2, PSMD5, PSRC1, PTPRK, RAI14, RANBP2, RCAN1, RNASET2, ROBO1, RPL10, RPS4Y1, RUFY3, S100A7, S100A8,
S100A9, SCARA3, SCPEP1, SERPINB9, SFRP4, SHOX2, SLC16A1, SLC25A14, SLC47A1, SMAD1, SNX7, SORBS1, SOX9, SPOCK1, SPRR3, SPTAN1, SRC, SRSF7, STT3A, SV2A, SVIL, TAGLN, TARBP1, TARDBP, TGM2,
THOC2, TIMM22, TMEM14A, TNC, TPM2, TSPYL1, TSPYL4, TTC3, TUBB, TUBB6, TUG1, UAP1, UBR7, WIF1, XCL1, XRCC6, YBX3, YTHDF1, ZNF331

Down-regulated or lower (247):
FAM169A, TNNT1, RPS27L, RBP1, XPNPEP1, HEY1, SPC25, MMP1, STXBP2, CDC42EP3, APOLD1, CXCL2, PMM2, HSPB1, PBK, STS, HPCAL1, CXCL3, TOGARAM1, LSM1, ITM2C, GAB2, ADAT1, CLDN4, ARHGEF40,
ZNF395, MECOM, KLK5, RAPGEF5, CALB1, FNTA, CDCA4, TNFRSF17, IFI27, DMAC2L, SPRED2, PRSS8, CCNB1, CGA, CGRRF1, TEX10, HEMK1, SNCA, PLAT, SORL1, KRT20, CA2, RABAC1, AREG, FABP4,
HPGD, TFF2, SHB, TPRKB, MGLL, GATM, OLFM4, FAIM, PELI1, PEG3, BEX3, PHC2, GUK1, CLTB, CTSE, SPINT1, CFD, ITGA3, FXYD5, UXT, UPP1, IER5, SERHL2, TPSAB1, ANXA9,
ALDOB, KCNJ15, LGALS4, HTR3A, RFC2, SPINK1, F2RL1, KRCC1, SCNN1A, CD52, PDCD4, TNIP1, NEDD9, HMGCS2, DLK1, UPK3B, SLIT3, CXCL6, CDC34, TESC, TMEM204, CLDN7, DLC1, CNPY3, HAL,
NPY1R, AMOTL2, ARL14, SCG5, QPRT, PTK6, ADIRF, STK17A, CDKN3, UBE2E1, SLC39A8, PTGIS, TPSB2, TFF1, ADGRG2, ASS1, TNFAIP8, TCTA, STN1, MELK, CISH, PF4, PTGER3, BCAR3, PTX3,
DHRS2, HOXD1, DSP, ODC1, ADD3, SELPLG, BST2, GALNT6, DOCK9, BEX1, JCHAIN, CHIC2, TCEAL9, CTSS, TIMM9, RELB, PHLDA2, RFTN1, SCD5, KRT7, CTSD, MOCS2, PTGDS, METRN, PTGES,
PLIN2, ATOX1, MYDGF, MAP3K7CL, PGF, QKI, RNF128, STAP2, ELK3, TGDS, SCGB1A1, DUOX2, TGFBR2, PLAU, SPINT2, S100P, EIF4EBP1, CNIH1, EVI2A, DCPH1, TENT5A, MMP19, SST, NAT1, TMEM176A,
SPINK4, PCK1, TSPAN13, IGHMBP2, IFIT1, HOPX, HSD17B2, GMFG, PYROXD1, TRH, PDK4, CFH, GSTO1, DCX, PLPBP, SPRY4, EIF5, TYRP1, RMND1, ALOX15B, S100A11, UQCR11, STK10, DUSP6, MYBL1,
SDC4, PPARG, LPXN, MNAT1, MPC2, MME, CD36, TNS3, VAMP8, RGS13, RAB32, IFIT3, MUC2, CLDN5, KRT8, TRIB3, UCHL3, CX3CL1, PRDX2, SULT1C2, REN, SLC26A3, DAXX, ZNF302, CYBA,
BABAM1, TUBB2B, LAMP5, SCRG1, KLF6, TMEM176B, UGT2B15, PLK1, CHAC1, IGFBP2, PDZK1, ANXA10, SIL1, TFF3, SCUBE2, BEX4, C7, E2F3, RAB11FIP1, MLPH, FGFR1, PHLDA1
